Enzalutamide
Homo sapiens, Enrichr library Proteomics Drug Atlas 2023

Set type: proteins whose abundance changes after treatment with a compound
Resource: https://www.nature.com/articles/s41587-022-01539-0

Up-regulated or higher (148):
- ACTBL2 (actin beta like 2)
- ADAR (adenosine deaminase RNA specific)
- ALAS1 (5'-aminolevulinate synthase 1)
- ANKRD13D (ankyrin repeat domain 13D)
- ANKRD39 (ankyrin repeat domain 39)
- ARL8B (ARF like GTPase 8B)
- ASB8 (ankyrin repeat and SOCS box containing 8)
- ATP5PF (ATP synthase peripheral stalk subunit F6)
- ATXN7L3B (ataxin 7 like 3B)
- BBS9 (Bardet-Biedl syndrome 9)
- BCL2L12 (BCL2 like 12)
- BOLA1 (bolA family member 1)
- CALD1 (caldesmon 1)
- CBX3 (chromobox 3)
- CCDC112 (coiled-coil domain containing 112)
- CCDC77 (coiled-coil domain containing 77)
- CCDC85B (coiled-coil domain containing 85B)
- CDON (cell adhesion associated, oncogene regulated)
- CEBPA (CCAAT enhancer binding protein alpha)
- CENPL (centromere protein L)
- CIAO2B (cytosolic iron-sulfur assembly component 2B)
- COX16 (cytochrome c oxidase assembly factor COX16)
- CPAP (centrosome assembly and centriole elongation protein)
- CYP1A1 (cytochrome P450 family 1 subfamily A member 1)
- CYP24A1 (cytochrome P450 family 24 subfamily A member 1)
- DAPK3 (death associated protein kinase 3)
- DCK (deoxycytidine kinase)
- DHRS3 (dehydrogenase/reductase 3)
- DMD (dystrophin)
- DNAJB2 (DnaJ heat shock protein family (Hsp40) member B2)
- DONSON (DNA replication fork stabilization factor DONSON)
- DUOX1 (dual oxidase 1)
- ELF3 (E74 like ETS transcription factor 3)
- EPOP (elongin BC and polycomb repressive complex 2 associated protein)
- FBXO31 (F-box protein 31)
- FBXO41 (F-box protein 41)
- FIZ1 (FLT3 interacting zinc finger 1)
- FRRS1 (ferric chelate reductase 1)
- GALNT13 (polypeptide N-acetylgalactosaminyltransferase 13)
- GALNT4 (polypeptide N-acetylgalactosaminyltransferase 4)
- GATA2 (GATA binding protein 2)
- GATC (glutamyl-tRNA amidotransferase subunit C)
- GOT2 (glutamic-oxaloacetic transaminase 2)
- GPSM2 (G protein signaling modulator 2)
- GPT2 (glutamic--pyruvic transaminase 2)
- H3C1 (H3 clustered histone 1)
- HDAC7 (histone deacetylase 7)
- HIF1A (hypoxia inducible factor 1 subunit alpha)
- HKDC1 (hexokinase domain containing 1)
- HPS4 (HPS4 biogenesis of lysosomal organelles complex 3 subunit 2)
- HSD11B2 (hydroxysteroid 11-beta dehydrogenase 2)
- IER2 (immediate early response 2)
- IGFBP6 (insulin like growth factor binding protein 6)
- IL10RB (interleukin 10 receptor subunit beta)
- INO80D (INO80 complex subunit D)
- KLHL23 (kelch like family member 23)
- KLHL5 (kelch like family member 5)
- KLK6 (kallikrein related peptidase 6)
- LRRK1 (leucine rich repeat kinase 1)
- LSM11 (LSM11, U7 small nuclear RNA associated)
- LTBP3 (latent transforming growth factor beta binding protein 3)
- MAGEE1 (MAGE family member E1)
- MAGEF1 (MAGE family member F1)
- MANEAL (mannosidase endo-alpha like)
- MAPDA (N6-Methyl-AMP deaminase)
- MARCHF7 (membrane associated ring-CH-type finger 7)
- MED28 (mediator complex subunit 28)
- MLLT3 (MLLT3 super elongation complex subunit)
- MRPL20 (mitochondrial ribosomal protein L20)
- MSRB2 (methionine sulfoxide reductase B2)
- MT1E (metallothionein 1E)
- MT1F (metallothionein 1F)
- MT1X (metallothionein 1X)
- MT2A (metallothionein 2A)
- MTRF1 (mitochondrial translation release factor 1)
- NAT14 (N-acetyltransferase 14 (putative))
- NBPF20 (NBPF member 20)
- NEDD8 (NEDD8 ubiquitin like modifier)
- NIPA1 (NIPA magnesium transporter 1)
- NOL3 (nucleolar protein 3)
- NOVA1 (NOVA alternative splicing regulator 1)
- NR1D2 (nuclear receptor subfamily 1 group D member 2)
- NRIP1 (nuclear receptor interacting protein 1)
- PCBD1 (pterin-4 alpha-carbinolamine dehydratase 1)
- PCBP3 (poly(rC) binding protein 3)
- PEX26 (peroxisomal biogenesis factor 26)
- PEX7 (peroxisomal biogenesis factor 7)
- PLEC (plectin)
- POLR3K (RNA polymerase III subunit K)
- PPHLN1 (periphilin 1)
- PRDM4 (PR/SET domain 4)
- PRR3 (proline rich 3)
- PRRX2 (paired related homeobox 2)
- PSAT1 (phosphoserine aminotransferase 1)
- PSMB2 (proteasome 20S subunit beta 2)
- PSME2 (proteasome activator subunit 2)
- PTPDC1 (protein tyrosine phosphatase domain containing 1)
- RAD51C (RAD51 paralog C)
- RAVER2 (ribonucleoprotein, PTB binding 2)
- RBMS1 (RNA binding motif single stranded interacting protein 1)
- RCAN1 (regulator of calcineurin 1)
- RDH10 (retinol dehydrogenase 10)
- RHOA (ras homolog family member A)
- RNF26 (ring finger protein 26)
- RNF4 (ring finger protein 4)
- ROBO3 (roundabout guidance receptor 3)
- RPL31 (ribosomal protein L31)
- RTL8C (retrotransposon Gag like 8C)
- SEMA3A (semaphorin 3A)
- SEPHS2 (selenophosphate synthetase 2)
- SIX5 (SIX homeobox 5)
- SLC1A3 (solute carrier family 1 member 3)
- SLC25A39 (solute carrier family 25 member 39)
- SMAD3 (SMAD family member 3)
- SMPD1 (sphingomyelin phosphodiesterase 1)
- SNF8 (SNF8 subunit of ESCRT-II)
- SP100 (SP100 nuclear body protein)
- SPICE1 (spindle and centriole associated protein 1)
- SYBU (syntabulin)
- SYTL2 (synaptotagmin like 2)
- TAF9B (TATA-box binding protein associated factor 9b)
- TCTN3 (tectonic family member 3)
- TIAM1 (TIAM Rac1 associated GEF 1)
- TIAM2 (TIAM Rac1 associated GEF 2)
- TIMM8B (translocase of inner mitochondrial membrane 8 homolog B)
- TINAGL1 (tubulointerstitial nephritis antigen like 1)
- TMEM237 (transmembrane protein 237)
- TMEM51 (transmembrane protein 51)
- TOX2 (TOX high mobility group box family member 2)
- TPST2 (tyrosylprotein sulfotransferase 2)
- TRAPPC9 (trafficking protein particle complex subunit 9)
- UBE2N (ubiquitin conjugating enzyme E2 N)
- UBE2NL (ubiquitin conjugating enzyme E2 N like (gene/pseudogene))
- UFC1 (ubiquitin-fold modifier conjugating enzyme 1)
- UPP1 (uridine phosphorylase 1)
- ZC3H12A (zinc finger CCCH-type containing 12A)
- ZHX3 (zinc fingers and homeoboxes 3)
- ZNF114 (zinc finger protein 114)
- ZNF175 (zinc finger protein 175)
- ZNF280B (zinc finger protein 280B)
- ZNF354B (zinc finger protein 354B)
- ZNF362 (zinc finger protein 362)
- ZNF655 (zinc finger protein 655)
- ZNF658 (zinc finger protein 658)
- ZNF691 (zinc finger protein 691)
- ZNF711 (ZFX family zinc finger ZNF711)
- ZNRD2 (zinc ribbon domain containing 2)
- ZSWIM7 (zinc finger SWIM-type containing 7)

Down-regulated or lower (144):
ADAM21, ADAP2, ADCK5, ANKRD10, AP1S2, APOB, AREG, ATP13A2, BAG3, BHLHA15, BLOC1S3, BMERB1, BMPR1B, CALU, CCDC73, CCDC88A, CCDC90B, CCNE1, CD2BP2, CD63, CDKN1B, CEP57, CFAP410, COL14A1, COQ10B,
CRY2, CYP51A1, CYTH1, DENND3, DNAH12, DYNLT3, EIF4EBP2, EPHX4, EXT1, F13A1, FAR1, FSIP2, GJC1, GNB5, GREB1, HDAC5, HERPUD1, HEXD, HIPK1, IDUA, IFITM3, IGFBP5, ITPRIPL1, KDELR2, KIAA1210,
LAMA3, LAMC3, LAPTM4A, LIME1, MARCKS, MCOLN1, MGAT4B, MIMS1, MOSPD1, MPDU1, MPZL2, MSMO1, MTFR1L, MTHFD2L, MYO18B, NAP1L1, NCKAP5L, NCOA4, NDFIP1, NDFIP2, NDRG1, NEIL1, NMRK1, NPHP1, NR4A1,
NR4A2, NSFL1C, NSUN3, PAH, PCSK5, PDLIM5, PET117, PIP, PLEKHA8, PLEKHB2, PLK4, POLE4, PPP1R2, PPP2R2D, PPP2R5C, PRC1, PRG4, PTTG1IP, PUM1, QTGAL, RAB11FIP4, RAP1B, RCN1, RHOD, RNF126,
RPAIN, RUBCN, S100A5, SELENOM, SEMG2, SERINC5, SERPINE1, SF1, SGCE, SLC25A23, SLC38A2, SOD1, SPCS1, SSR3, STARD5, STK40, TANC2, TANK, TAX1BP1, TMEM106C, TMEM219, TMEM222, TMEM64, TMPO, TMTC2,
TMUB2, TPM2, TPM4, TRIM35, TSPAN3, TSR2, UQCR10, VGLL4, VWA5A, WTAP, XBP1, XRCC5, YIPF1, ZDHHC23, ZNF121, ZNF224, ZNF302, ZNF395, ZSCAN20
